PROKR2 knockdown 96h MCF7
Homo sapiens, Enrichr library L1000 Kinase and GPCR Perturbations

Set type: genes differentially expressed after knockdown, knockout, mutation or overexpression of the named gene
Resource: https://clue.io/

Up-regulated or higher (300):
ABHD10, ABHD18, ACADS, ACKR5, ADAM2, ADAMTSL4, AHSA1, ALDOAP2, ALG13, ALOX15B, ALPK1, ANGEL1, ANXA9, APLP2, ARL4D, ART4, ATAD3A, ATPAF2, ATRX, ATXN8OS, AVPR2, AXIN1, BAG6, BBS9, BNIP3,
BPY2, C3orf18, C6orf62, C8A, CA5BP1, CABP5, CACNG1, CALCR, CAND1, CCDC15, CCL13, CCR6, CCT8, CD1A, CD244, CD80, CDC50A, CDKL5, CEBPZ, CHD4, CHORDC1, CHRND, CIB2, CLXN, CMAHP,
CNTLN, COA1, COL1A2, COLEC11, COX7A2, CREG1, CROCC, CROCCP2, CRYBB2, CRYGA, CSTF1, CYP2B6, CYRIB, DAZAP2, DBT, DCP2, DDR1-DT, DDX49, DGKA, DGKI, DLGAP1, DLL3, DNAH17, DNAH2, DNAI7,
DOK3, DPY19L1P1, DRP2, DYNLT3, DZANK1, ECHDC2, EDA, EDRF1, EEA1, EEF1A1, EEF1A2, EFNA2, EIF1, EIF2B4, EIF3M, ELAC1, ELMO2, EOGT, EPB41L4A, EPHA5, ERVMER34-1, ESRRG, ETF1, EWSR1, EXO5,
EZH1, F11, FAM149B1, FOLH1, FOXJ1, FOXP3, FSCN3, G6PC2, GABRG2, GABRG3, GABRR2, GDF2, GDPD5, GFRA2, GLP2R, GLS2, GML, GNG13, GNL3LP1, GPATCH4, GPLD1, GPR183, GPR52, GRM6, GRM7,
GTF2A2, GVINP1, HBB, HCP5, HERC6, HIF3A, HMGN5, HPS5, HR44, HSPBAP1, HTN1, IFNA21, IGHV5-78, IGSF1, IL18BP, IL1RAPL2, IL33R, IL5, INHBC, INSIG1, ISG20L2, KANSL2, KCNMB3, KCNS1, KHDC4,
KIAA0753, KIF24, KIR2DS3, KLF15, KPNA5, KRT19P2, KRT35, LINC00328, LOC100130331, LOC100131825, LOC399904, LOC647070, LRRC23, LZTS1, MAGEB2, MAGEC3, MAP3K13, MARS1, MC2R, ME3, MED25, MED7, MGAT3, MMP27, MRPS22,
MYEF2, MYO3A, NAMPT, NARF, NCKIPSD, NELFE, NOD1, NOS2, NPR1, NR2C2, NSDHL, NTN1, NUBP1, OCLM, ODR4, OGFRL1, OPLAH, OR10J1, OR2H2, OR52A1, OR6A2, PAX4, PCDHGA1, PDCD2, PDE10A,
PDHA1, PEG3, PHF20L1, PIH1D1, PKNOX2, PLAC1, PPIA, PPP1R12B, PPP2R5A, PPP6C, PRKN, PRMT8, PRSS23, PSEN1, PSMB8, PTGDR, PTGER1, PTTG3P, RADX, RALGPS2, RARS2, RBM26, RBM39, RCVRN, RERGL,
RGR, RGS14, RHCE, RHPN1-AS1, RIBC2, RIMS1, RNF139, RPF1, RPL13P5, RPL23AP32, RPL30, RPS10, RPS18, RPS19, RPS4X, RPS6KA5, RREB1, RRH, RUSF1, RXFP3, SATB1, SCARB1, SCO2, SERINC1, SGMS1,
SHANK2, SLC11A2, SLC17A9, SLC1A6, SLC1A7, SLC24A2, SLC31A2, SLC35A5, SLC49A3, SLC6A5, SMPD2, SP140, SP3P, SPATA2, STATH, STN1, STYXL1, SUGP1, TACR1, TAF1A, TAS2R4, TCP1, THAP1, THRB, TNFSF15,
TNXB, TOE1, TP53I11, TREM1, TRHR, TRIM66, TTC22, TUBGCP2, TWF1, ULK4, VENTXP1, VPS37A, VPS53, WHR1, WNT4, WTAP, XYLB, ZBTB32, ZC3H3, ZMYM1, ZNF286A, ZNF335, ZNF451, ZNF518A, ZNF613

Down-regulated or lower (300):
LMAN2, ITGB3, TOR1A, ARSD, MASP2, GJA3, PDGFB, ADCYAP1R1, INPP1, GNAI2, GAPVD1, NCOA3, LARP4B, COL7A1, SLC25A42, TRPC7, RBBP9, SIX5, CACNA1S, GRM1, SPMAP2, PA2G4, TLL2, HIC1, H4C13,
WNT6, FARSA, PML, FLJ11710, ADAM15, FGF6, TMEM115, ECH1, CYLC1, DOCK6, PSMC5, NTN3, GRN, PRKAR2B, KRT8, MRPL19, OSBPL7, NECTIN1, CAVIN1, TUBG2, SARDH, MOS, OGFR, NFKBIL1, FBP2,
DPH2, VSX1, OSGEPL1, RAD23A, COBLL1, PSMD2, WASHC3, MAPK8IP2, H3C1, ILK, TAX1BP3, DCHS2, FASTKD4, OPRD1, DGKE, PIAS2, NOL10, TG, ZNF701, NOP14, GPR135, BAZ2A, IGHG1, KCNQ4, ANAPC13,
TGFB2, ARHGEF11, EPHB4, FRMD8, TRPM3, TKT, CLASP1, ZMYND11, IGHD, ZMYM5, DPY19L1, ADRA1A, MPIG6B, RIPPLY3, GDF10, ANKRD26, KCNF1, H2AJ, OTUD7B, RAB28, CNTN2, F7, HABP4, MRM1, ZNF79,
UBE4B, ABCB6, KRT84, CATSPERG, RAP2A, EHHADH, DRICH1, TUB, JAK3, IMPDH1, NIN, BORA, BCL3, SZRD1, ZBTB6, NDUFAF5, GP5, RITA1, PANX1, CACTIN, CLPB, ZFPL1, CDK4, VWA7, SLC22A14,
KAT2A, XKR8, ETNK2, MAPKAPK2, CACNA1A, PAGE4, GDI2, WDR4, FZR1, LIMK1, IKZF2, H1-1, NPAS1, MPP2, CADPS, MCL1, SMARCAL1, TMEM259, CBR1, PRR7, NFYC, PDLIM7, RBM42, ZNF668, HSD17B11,
MTHFR, XRCC1, HIVEP2, EXOSC4, SCNN1G, PPP4C, ZZZ3, MYH14, KCNJ10, TLN2, HAND2, UBE2D1, FAM32A, PAX3, KIF1A, TMEFF1, SEMA5A, OXCT2, HSD17B14, ABO, BTD, PSMC1, ITPA, TONSL, CAMK2A,
GAR1, SLC12A3, RTRAF, WASHC5, ABL2, HEATR6, SPTB, TIMM8A, ACKR2, RASA3, MNX1, CNNM3, RBPJL, STAMBPL1, WDTC1, SF3B4, MGRN1, POGK, ZBTB24, NKX2-2, GSTCD, SEMA6D, MAP2K2, PSD4, ARHGEF16,
CEND1, BRF1, BBLN, IDI2-AS1, KCNJ13, BCR, RB1, PAPOLG, FOXH1, PTDSS2, KMT2D, TJP1, PBRM1, H2BC3, CSDC2, FSTL4, CHRNA2, UBOX5, GMEB2, LOC100507164, TCIM, HIF1AN, SPEG, PCDHB6, VIPR2,
PSMD4, ZNF771, SHOX, CCDC40, PLCH2, CCDC71, OGG1, SNRPG, TRIM33, CLDN11, FAM131B, MRAS, CSK, TIMM9, GABARAP, SORBS3, IL17RC, ZC3HAV1, OR5I1, CDH20, DTX2, SIRT6, OSM, KLHL22, SLC19A1,
FAIM2, USP39, GPI, IGHA1, PIK3R2, HTN3, ISG20, HS3ST3B1, QSER1, TPRA1, GP2, TRMT61A, MAPK4, FEM1B, AMDHD2, POU3F3, TPH1, DAZAP1, CDK5RAP3, ARHGAP33, FKSG49, H2BC14, NT5M, CACNA1F, ARHGAP1,
TRPC3, PTPRU, ICAM1, CHMP1A, FSCN2, ZNF592, NPAT, SLC50A1, MDM4, RIF1, C9orf40, NF2, STMN4, EXTL3, RPL35A, WDR25, PTPRA, SAA3P, MPL, ZNF768, PLEKHM2, EIPR1, GPR45, IPPK, PHF24
